Organism: Homo sapiens
Source: Harmonizome dataset Carcinogenome Chemical Perturbation Carcinogenicity Signatures
Set type: small molecule perturbation
Association: gene-small molecule perturbation associations by differential expression of gene following small molecule perturbation
Measurement: gene expression by L1000 assay

Increased expression (27):
- ABCC5 (ATP binding cassette subfamily C member 5)
- CHN1 (chimerin 1)
- GSTZ1 (glutathione S-transferase zeta 1)
- P4HTM (prolyl 4-hydroxylase, transmembrane)
- STIMATE (STIM activating enhancer)
- INPP4B (inositol polyphosphate-4-phosphatase type II B)
- DNMT3A (DNA methyltransferase 3 alpha)
- CD40 (CD40 molecule)
- KDM5A (lysine demethylase 5A)
- UBQLN2 (ubiquilin 2)
- CHMP6 (charged multivesicular body protein 6)
- IKZF1 (IKAROS family zinc finger 1)
- MLLT11 (MLLT11 transcription factor 7 cofactor)
- MAP7 (microtubule associated protein 7)
- LCN2 (lipocalin 2)
- NSDHL (NAD(P) dependent 3-beta-hydroxysteroid dehydrogenase NSDHL)
- TIAM1 (TIAM Rac1 associated GEF 1)
- ACVR2B (activin A receptor type 2B)
- CEP57 (centrosomal protein 57)
- GARRE1 (granule associated Rac and RHOG effector 1)
- CXCR4 (C-X-C motif chemokine receptor 4)
- SFTPB (surfactant protein B)
- PRDM1 (PR/SET domain 1)
- AIM2 (absent in melanoma 2)
- LYN (LYN proto-oncogene, Src family tyrosine kinase)
- CXCR1 (C-X-C motif chemokine receptor 1)
- MCTP1 (multiple C2 and transmembrane domain containing 1)

Decreased expression (22):
- LDHD (lactate dehydrogenase D)
- GNAS (GNAS complex locus)
- HSD17B11 (hydroxysteroid 17-beta dehydrogenase 11)
- CCNB1 (cyclin B1)
- SLC7A5 (solute carrier family 7 member 5)
- OXA1L (OXA1L mitochondrial inner membrane insertase)
- CASP7 (caspase 7)
- YME1L1 (YME1 like 1 ATPase)
- TM9SF3 (transmembrane 9 superfamily member 3)
- ST6GALNAC2 (ST6 N-acetylgalactosaminide alpha-2,6-sialyltransferase 2)
- DHRS7 (dehydrogenase/reductase 7)
- ADI1 (acireductone dioxygenase 1)
- MAPK13 (mitogen-activated protein kinase 13)
- TXNDC9 (thioredoxin domain containing 9)
- HMGCS1 (3-hydroxy-3-methylglutaryl-CoA synthase 1)
- GDF15 (growth differentiation factor 15)
- MAP4K4 (mitogen-activated protein kinase kinase kinase kinase 4)
- IARS2 (isoleucyl-tRNA synthetase 2, mitochondrial)
- FXYD7 (FXYD domain containing ion transport regulator 7)
- PRAME (PRAME nuclear receptor transcriptional regulator)
- APH1A (aph-1A gamma-secretase subunit)
- RNF167 (ring finger protein 167)

Gene list: CRCGN013_HEPG2_24H:A18
methyleugenol 1.26 um perturbation at 24 h in HEPG2 (Carcinogenome)
